# CRCGN013_HEPG2_24H:B19

Organism: Homo sapiens
Source: Harmonizome dataset Carcinogenome Chemical Perturbation Carcinogenicity Signatures
Set type: small molecule perturbation
Association: gene-small molecule perturbation associations by differential expression of gene following small molecule perturbation
Measurement: gene expression by L1000 assay

caffeine 40.4 um perturbation at 24 h in HEPG2 (Carcinogenome)

Increased expression (76):
- CDPF1 (cysteine rich DPF motif domain containing 1)
- CNPY3 (canopy FGF signaling regulator 3)
- TIMP2 (TIMP metallopeptidase inhibitor 2)
- TXNRD1 (thioredoxin reductase 1)
- INPP1 (inositol polyphosphate-1-phosphatase)
- TRIB3 (tribbles pseudokinase 3)
- EGR1 (early growth response 1)
- FOSL1 (FOS like 1, AP-1 transcription factor subunit)
- LCN2 (lipocalin 2)
- RRS1 (regulator of ribosome synthesis 1)
- CHN1 (chimerin 1)
- SQSTM1 (sequestosome 1)
- IER3 (immediate early response 3)
- MVP (major vault protein)
- ABHD4 (abhydrolase domain containing 4, N-acyl phospholipase B)
- MTHFD2 (methylenetetrahydrofolate dehydrogenase (NADP+ dependent) 2, methenyltetrahydrofolate cyclohydrolase)
- CTSL (cathepsin L)
- GPATCH8 (G-patch domain containing 8)
- UBQLN2 (ubiquilin 2)
- MLLT11 (MLLT11 transcription factor 7 cofactor)
- HLA-DMA (major histocompatibility complex, class II, DM alpha)
- RPL39L (ribosomal protein L39 like)
- IL4R (interleukin 4 receptor)
- SQOR (sulfide quinone oxidoreductase)
- MYLK (myosin light chain kinase)
- STX1A (syntaxin 1A)
- VAT1 (vesicle amine transport 1)
- IKBKE (inhibitor of nuclear factor kappa B kinase subunit epsilon)
- ADO (2-aminoethanethiol dioxygenase)
- SLC35F2 (solute carrier family 35 member F2)
- SLC75A1 (solute carrier family 75 member 1)
- MYC (MYC proto-oncogene, bHLH transcription factor)
- GSTZ1 (glutathione S-transferase zeta 1)
- GPC1 (glypican 1)
- BPHL (biphenyl hydrolase like)
- LRP10 (LDL receptor related protein 10)
- PRR15L (proline rich 15 like)
- DSG2 (desmoglein 2)
- ASCC3 (activating signal cointegrator 1 complex subunit 3)
- POLD4 (DNA polymerase delta 4, accessory subunit)
- RSPH10B2 (radial spoke head 10 homolog B2)
- NANOS3 (nanos C2HC-type zinc finger 3)
- ABCC1 (ATP binding cassette subfamily C member 1 (ABCC1 blood group))
- CDK19 (cyclin dependent kinase 19)
- TOMM34 (translocase of outer mitochondrial membrane 34)
- PRKCD (protein kinase C delta)
- TMEM212 (transmembrane protein 212)
- NNT (nicotinamide nucleotide transhydrogenase)
- RRP12 (ribosomal RNA processing 12 homolog)
- NPC1 (NPC intracellular cholesterol transporter 1)
- DIPK1A (divergent protein kinase domain 1A)
- TRIB1 (tribbles pseudokinase 1)
- DUSP2 (dual specificity phosphatase 2)
- FZD1 (frizzled class receptor 1)
- NMU (neuromedin U)
- FAM193A (family with sequence similarity 193 member A)
- TUBB6 (tubulin beta 6 class V)
- ACOT9 (acyl-CoA thioesterase 9)
- ST18 (ST18 C2H2C-type zinc finger transcription factor)
- SSBP2 (single stranded DNA binding protein 2)
- NIBAN1 (niban apoptosis regulator 1)
- AARS1 (alanyl-tRNA synthetase 1)
- HERC6 (HECT and RLD domain containing E3 ubiquitin protein ligase family member 6)
- PHKA1 (phosphorylase kinase regulatory subunit alpha 1)
- EIF4EBP3 (eukaryotic translation initiation factor 4E binding protein 3)
- JADE2 (jade family PHD finger 2)
- BZW2 (basic leucine zipper and W2 domains 2)
- DUSP6 (dual specificity phosphatase 6)
- CLPX (caseinolytic mitochondrial matrix peptidase chaperone subunit X)
- CPLANE1 (ciliogenesis and planar polarity effector complex subunit 1)
- RALB (RAS like proto-oncogene B)
- EIF4EBP1 (eukaryotic translation initiation factor 4E binding protein 1)
- SFTPB (surfactant protein B)
- EVL (Enah/Vasp-like)
- TIAM1 (TIAM Rac1 associated GEF 1)
- CHIC2 (cysteine rich hydrophobic domain 2)

Decreased expression (77):
ISOC1 ZW10 C5 HMGCR SOAT2 ALDOC HSPB1 PGM1 CDC20 FGFR4 HMGCS1 FDFT1 TOP2A BNIP3L MYBL2 POLR1A B4GAT1 CASP3 AURKB CCNB2 CEBPA BNIP3 NR2F6 MELK KLHDC2
NT5DC2 ZNF274 TLCD3A ST6GALNAC2 SLC37A4 ALDH7A1 PGAM4 EIF5 PSRC1 POLE2 KHK NFKBIA STMN1 PCBD1 MSH6 PREB TLR4 USP1 HTD2 ACSM2A MSMO1 FZD7 DHCR24 WASHC4 TMEM109
MAP4K4 HMG20B THAP11 UBR7 NAP1L4 ALDH8A1 FICD MLEC TTC23 TSEN2 DERA ALDH4A1 BIRC5 TOLLIP PAFAH1B3 PLG CHMP6 ECH1 CCNA2 PEG10 CRK ELP5 IP6K1 TLE1 NIPSNAP1
P4HA2 ASF1B
